# Microglia (Type 2) Activation Gene Module From Cerebral Cortex PMID18849986

Organism: Homo sapiens
Source: Enrichr library HDSigDB Human 2021
Set type: gene signatures collected for Huntington's disease research
Resource: https://www.hdinhd.org/

Genes (113):
- MAPKAPK2 (MAPK activated protein kinase 2)
- BAG3 (BAG cochaperone 3)
- IRF9 (interferon regulatory factor 9)
- CALCOCO2 (calcium binding and coiled-coil domain 2)
- PSME2 (proteasome activator subunit 2)
- NMI (N-myc and STAT interactor)
- IL33R (interleukin 33 receptor)
- ADM (adrenomedullin)
- MX2 (MX dynamin like GTPase 2)
- YTHDF1 (YTH N6-methyladenosine RNA binding protein F1)
- CXCL3 (C-X-C motif chemokine ligand 3)
- MCL1 (MCL1 apoptosis regulator, BCL2 family member)
- RHOB (ras homolog family member B)
- CASP1 (caspase 1)
- PHF11 (PHD finger protein 11)
- PROM1 (prominin 1)
- TAP2 (transporter 2, ATP binding cassette subfamily B member)
- SFN (stratifin)
- GCH1 (GTP cyclohydrolase 1)
- SP110 (SP110 nuclear body protein)
- CFLAR (CASP8 and FADD like apoptosis regulator)
- RNASE3 (ribonuclease A family member 3)
- TNFAIP8 (TNF alpha induced protein 8)
- DDX21 (DExD-box helicase 21)
- SERPING1 (serpin family G member 1)
- DTNA (dystrobrevin alpha)
- GADD45A (growth arrest and DNA damage inducible alpha)
- IFI44 (interferon induced protein 44)
- ZMIZ1 (zinc finger MIZ-type containing 1)
- TGM2 (transglutaminase 2)
- EIF4A1 (eukaryotic translation initiation factor 4A1)
- STAT3 (signal transducer and activator of transcription 3)
- HERC6 (HECT and RLD domain containing E3 ubiquitin protein ligase family member 6)
- DYNLT1 (dynein light chain Tctex-type 1)
- MACF1 (microtubule actin crosslinking factor 1)
- PIGA (phosphatidylinositol glycan anchor biosynthesis class A)
- C1QB (complement C1q B chain)
- ODC1 (ornithine decarboxylase 1)
- NFKBIA (NFKB inhibitor alpha)
- RNASE2 (ribonuclease A family member 2)
- HCK (HCK proto-oncogene, Src family tyrosine kinase)
- YBX3 (Y-box binding protein 3)
- ITIH5 (inter-alpha-trypsin inhibitor heavy chain 5)
- PARP12 (poly(ADP-ribose) polymerase family member 12)
- MNDA (myeloid cell nuclear differentiation antigen)
- BCL6 (BCL6 transcription repressor)
- DESI1 (desumoylating isopeptidase 1)
- RALGDS (ral guanine nucleotide dissociation stimulator)
- MX1 (MX dynamin like GTPase 1)
- MYOF (myoferlin)
- PYHIN1 (pyrin and HIN domain family member 1)
- TNFAIP3 (TNF alpha induced protein 3)
- CHI3L1 (chitinase 3 like 1)
- CD163 (CD163 molecule)
- B2M (beta-2-microglobulin)
- LYN (LYN proto-oncogene, Src family tyrosine kinase)
- CXCL1 (C-X-C motif chemokine ligand 1)
- CLIC1 (CLIC family member 1)
- IFIT3 (interferon induced protein with tetratricopeptide repeats 3)
- IFITM1 (interferon induced transmembrane protein 1)
- TP53 (tumor protein p53)
- TNFAIP2 (TNF alpha induced protein 2)
- SLC39A14 (solute carrier family 39 member 14)
- SLC2A5 (solute carrier family 2 member 5)
- SAMD4A (sterile alpha motif domain containing 4A)
- CXCL2 (C-X-C motif chemokine ligand 2)
- PLSCR1 (phospholipid scramblase 1)
- LGALS3 (galectin 3)
- WARS1 (tryptophanyl-tRNA synthetase 1)
- HAMP (hepcidin antimicrobial peptide)
- PSMB9 (proteasome 20S subunit beta 9)
- COL4A1 (collagen type IV alpha 1 chain)
- SOD2 (superoxide dismutase 2)
- DDX60 (DExD/H-box helicase 60)
- ALOX5 (arachidonate 5-lipoxygenase)
- H3-5 (H3.5 histone)
- DEPP1 (DEPP autophagy regulator 1)
- HSPB1 (heat shock protein family B (small) member 1)
- IFI44L (interferon induced protein 44 like)
- MAPK1IP1L (mitogen-activated protein kinase 1 interacting protein 1 like)
- ISG15 (ISG15 ubiquitin like modifier)
- H3-3A (H3.3 histone A)
- FABP5 (fatty acid binding protein 5)
- CCR1 (C-C motif chemokine receptor 1)
- TIPARP (TCDD inducible poly(ADP-ribose) polymerase)
- LAP3 (leucine aminopeptidase 3)
- IFITM3 (interferon induced transmembrane protein 3)
- CD44 (CD44 molecule (IN blood group))
- HILPDA (hypoxia inducible lipid droplet associated)
- SRGN (serglycin)
- TMBIM1 (transmembrane BAX inhibitor motif containing 1)
- FPR1 (formyl peptide receptor 1)
- STAT1 (signal transducer and activator of transcription 1)
- NAMPT (nicotinamide phosphoribosyltransferase)
- CEBPB (CCAAT enhancer binding protein beta)
- COL4A2 (collagen type IV alpha 2 chain)
- HGF (hepatocyte growth factor)
- ZC3HAV1 (zinc finger CCCH-type containing, antiviral 1)
- IL6 (interleukin 6)
- FAS (Fas cell surface death receptor)
- IFITM2 (interferon induced transmembrane protein 2)
- PXDC1 (PX domain containing 1)
- VCAM1 (vascular cell adhesion molecule 1)
- FCER1G (Fc epsilon receptor Ig)
- PDLIM1 (PDZ and LIM domain 1)
- LIMK2 (LIM domain kinase 2)
- FABP5P3 (fatty acid binding protein 5 pseudogene 3)
- TPST1 (tyrosylprotein sulfotransferase 1)
- SERPINA1 (serpin family A member 1)
- C1S (complement C1s)
- CEBPD (CCAAT enhancer binding protein delta)
- RGL1 (ral guanine nucleotide dissociation stimulator like 1)
- NFIL3 (nuclear factor, interleukin 3 regulated)

Study: PMID:18849986
